Organism: Homo sapiens
Source: Harmonizome dataset NIBR DRUG-seq U2OS MoA Box Gene Expression Profiles
Set type: drug perturbation
Association: gene-drug perturbation associations by differential expression of gene following drug perturbation
Measurement: gene expression by RNA-seq

Increased expression (125):
- FBXW5 (F-box and WD repeat domain containing 5)
- RPL32 (ribosomal protein L32)
- BUD31 (BUD31 spliceosome associated protein)
- TAGLN (transgelin)
- CKLF (chemokine like factor)
- RPLP0 (ribosomal protein lateral stalk subunit P0)
- RPS15 (ribosomal protein S15)
- ATOX1 (antioxidant 1 copper chaperone)
- RPL18A (ribosomal protein L18a)
- CTSA (cathepsin A)
- NDUFA11 (NADH:ubiquinone oxidoreductase subunit A11)
- RPS5 (ribosomal protein S5)
- BLVRB (biliverdin reductase B)
- NDUFB10 (NADH:ubiquinone oxidoreductase subunit B10)
- CA2 (carbonic anhydrase 2)
- RNF114 (ring finger protein 114)
- SNRPA (small nuclear ribonucleoprotein polypeptide A)
- RPLP2 (ribosomal protein lateral stalk subunit P2)
- SNX8 (sorting nexin 8)
- RPL37A (ribosomal protein L37a)
- RPL18 (ribosomal protein L18)
- SRP14 (signal recognition particle 14)
- KRT18 (keratin 18)
- MFGE8 (milk fat globule EGF and factor V/VIII domain containing)
- IL34 (interleukin 34)
- LGALS1 (galectin 1)
- EIF5AL1 (eukaryotic translation initiation factor 5A like 1)
- BCAR1 (BCAR1 scaffold protein, Cas family member)
- FAU (FAU ubiquitin like and ribosomal protein S30 fusion)
- CKLF-CMTM1 (CKLF-CMTM1 readthrough)
- MVP (major vault protein)
- KRT17 (keratin 17)
- GNA12 (G protein subunit alpha 12)
- HSPB1 (heat shock protein family B (small) member 1)
- YIF1A (Yip1 interacting factor homolog A, membrane trafficking protein)
- PSMB3 (proteasome 20S subunit beta 3)
- POLR2L (RNA polymerase II, I and III subunit L)
- EIF4E2 (eukaryotic translation initiation factor 4E family member 2)
- COX8A (cytochrome c oxidase subunit 8A)
- PPDPF (pancreatic progenitor cell differentiation and proliferation factor)
- RPL15 (ribosomal protein L15)
- TNNI3 (troponin I3, cardiac type)
- SLCO5A1 (solute carrier organic anion transporter family member 5A1)
- SNRPD2 (small nuclear ribonucleoprotein D2 polypeptide)
- DDIT4 (DNA damage inducible transcript 4)
- LAS1L (LAS1 like ribosome biogenesis factor)
- CRYAB (crystallin alpha B)
- BOP1 (BOP1 ribosomal biogenesis factor)
- ROMO1 (reactive oxygen species modulator 1)
- BSG (basigin (Ok blood group))
- NT5C (5', 3'-nucleotidase, cytosolic)
- TPM2 (tropomyosin 2)
- TIMM17B (translocase of inner mitochondrial membrane 17B)
- PGP (phosphoglycolate phosphatase)
- UQCC3 (ubiquinol-cytochrome c reductase complex assembly factor 3)
- RUVBL2 (RuvB like AAA ATPase 2)
- TMEM9 (transmembrane protein 9)
- TSPAN17 (tetraspanin 17)
- CST3 (cystatin C)
- KEAP1 (kelch like ECH associated protein 1)
- NDUFA13 (NADH:ubiquinone oxidoreductase subunit A13)
- C19orf33 (chromosome 19 open reading frame 33)
- LAMB4 (laminin subunit beta 4)
- SYNGR1 (synaptogyrin 1)
- ELFN1 (extracellular leucine rich repeat and fibronectin type III domain containing 1)
- AXL (AXL receptor tyrosine kinase)
- TIMP1 (TIMP metallopeptidase inhibitor 1)
- MLF2 (myeloid leukemia factor 2)
- PAFAH1B3 (platelet activating factor acetylhydrolase 1b catalytic subunit 3)
- EHD4 (EH domain containing 4)
- PGRMC2 (progesterone receptor membrane component 2)
- PCOLCE (procollagen C-endopeptidase enhancer)
- LMF2 (lipase maturation factor 2)
- SSR4 (signal sequence receptor subunit 4)
- VPS28 (VPS28 subunit of ESCRT-I)
- GAPDH (glyceraldehyde-3-phosphate dehydrogenase)
- SCO2 (synthesis of cytochrome C oxidase 2)
- MICALL2 (MICAL like 2)
- PLEC (plectin)
- PES1 (pescadillo ribosomal biogenesis factor 1)
- IMPDH2 (inosine monophosphate dehydrogenase 2)
- PRPF8 (pre-mRNA processing factor 8)
- AGTRAP (angiotensin II receptor associated protein)
- HMGA1 (high mobility group AT-hook 1)
- ZNRD2 (zinc ribbon domain containing 2)
- CCT7 (chaperonin containing TCP1 subunit 7)
- TMEM147 (transmembrane protein 147)
- UQCR11 (ubiquinol-cytochrome c reductase, complex III subunit XI)
- CCND3 (cyclin D3)
- KRT81 (keratin 81)
- SEC61A1 (SEC61 translocon subunit alpha 1)
- PSMB6 (proteasome 20S subunit beta 6)
- HSD17B10 (hydroxysteroid 17-beta dehydrogenase 10)
- GPC1 (glypican 1)
- INF2 (inverted formin 2)
- RPS29 (ribosomal protein S29)
- GET3 (guided entry of tail-anchored proteins factor 3, ATPase)
- NPLOC4 (NPL4 homolog, ubiquitin recognition factor)
- UNC13D (unc-13 homolog D)
- AP2S1 (adaptor related protein complex 2 subunit sigma 1)
- LAMTOR1 (late endosomal/lysosomal adaptor, MAPK and MTOR activator 1)
- RUVBL1 (RuvB like AAA ATPase 1)
- DMKN (dermokine)
- DNAJC8 (DnaJ heat shock protein family (Hsp40) member C8)
- PSMC3 (proteasome 26S subunit, ATPase 3)
- HDGF (heparin binding growth factor)
- YDJC (YdjC chitooligosaccharide deacetylase homolog)
- PCSK7 (proprotein convertase subtilisin/kexin type 7)
- AKR1D1 (aldo-keto reductase family 1 member D1)
- FUOM (fucose mutarotase)
- IPO4 (importin 4)
- EDF1 (endothelial differentiation related factor 1)
- NAA10 (N-alpha-acetyltransferase 10, NatA catalytic subunit)
- USB1 (U6 snRNA biogenesis phosphodiesterase 1)
- TRMT112 (tRNA methyltransferase activator subunit 11-2)
- ACTR1A (actin related protein 1A)
- P4HB (prolyl 4-hydroxylase subunit beta)
- UBC (ubiquitin C)
- CADM4 (cell adhesion molecule 4)
- POLR2E (RNA polymerase II, I and III subunit E)
- PKMYT1 (protein kinase, membrane associated tyrosine/threonine 1)
- SNRPB (small nuclear ribonucleoprotein polypeptides B and B1)
- MAGOHB (mago homolog B, exon junction complex subunit)
- RABAC1 (Rab acceptor 1)
- RIPOR1 (RHO family interacting cell polarization regulator 1)

Decreased expression (340):
DHRS2, SLC20A2, YBX1, CDC42EP3, HNRNPAB, ITM2C, ID1, CALCOCO2, SPPL2A, ACTG1, FBH1, BET1L, GOLGA3, CTDSP2, STAMBP, ZNF207, TPST2, TMEM11, RBM15B, WDR45B, WRNIP1, TPT1, MPLKIP, CEBPG, HNRNPA2B1,
STMN1, YBX3, IFT20, NCAM1, ARL8B, MTHFD2, SFSWAP, PDXDC1, SERF2, TRIM44, NHSL2, BROX, SRRM5, CAPZA1, QPRT, TOMM22, ATP6AP1, TUBGCP4, ARPC1A, RTKN2, RPL4, SSRP1, HNRNPD, ACTN1, SLC39A14,
NKIRAS2, ZBTB5, OGDHL, PPP2CA, HNRNPR, RAB22A, VPS72, PLP2, MAN1B1, ADI1, VDAC1, AFG3L2, SUMO2, FAM168B, SEC11A, NUDT21, XAGE5, POLR3A, FAM53C, EIF1, GPX1, ST20-MTHFS, IL10RB, TLCD3A, SF1,
PJA1, SLAIN2, DNAAF5, TTC39C, SRSF2, SNW1, COG5, MRPL43, YWHAE, YME1L1, KNOP1, IAH1, GRB10, POLR2K, FEN1, EID1, BRK1, ERH, RGS9BP, WAC, PRDX3, SLC35D2, PCYOX1, TMEM9B, COPS7A,
ERN1, CCDC47, UBAP1, OXSR1, MTCH1, MED19, IMMP1L, XPO1, PGK1, HERC2, INPP4A, CRLF1, PTS, FAR1, MRPS2, ZBTB25, TAF11, DHX38, SURF4, FSTL1, BTBD10, CHST6, AKR7A2, CCT4, SELENOS,
NEDD4L, ARG2, DUSP12, TXNL4A, TMA7, STX16, KIF23, ITGAE, ARPC1B, BLMH, SEMA3B, DNAJB6, ZNF133, TMEM106C, SCHIP1, DYNLL1, RNF103-CHMP3, PKM, GRAMD1A, PAFAH1B1, ZXDB, DPP3, CEP104, LRPPRC, COX19,
ALG8, ORMDL1, PIK3C2A, SNN, NFKBIA, CLPTM1L, TSEN34, SCCPDH, CDK4, E2F7, SNAP29, POTEF, RAB34, NCBP2AS2, NBDY, GPX4, EID2, PCDHGA1, PCBP1, HNRNPDL, NIPAL3, ADIPOR2, ATP5F1C, TEX2, PSMC5,
SYT12, MDN1, YRDC, ATP6AP2, MCFD2, NENF, TCP11L1, BLM, SNAP47, PDS5A, CD40, MTFMT, BRD7, AP2A2, BCAP31, CCDC34, DUSP22, RPL6, PDLIM7, IREB2, KRIT1, TCHP, COA4, HAGH, CYLD,
MIEF2, CTPS1, PEPD, STK24, GABARAP, TBCC, SDHAF3, RELB, NOAZFP, ZFP36L1, RBM19, R3HDM1, MRPL57, NIPA1, TNFRSF12A, PIM3, XPO7, SMARCC1, GPS1, ARPC2, RPS26, RNF20, ATG14, COX17, MSANTD3,
B3GALNT2, PMF1-BGLAP, TCEAL4, PITHD1, OCIAD1, SLC66A2, INTS12, ELAVL1, COASY, CDC42SE2, ZNF599, RCL1, MRPL34, HLA-B, NPR2, MUL1, TEAD2, GOLGA4, FBXO2, STRN4, WDR70, FJX1, SRRD, TRIM39, TIMM17A,
NAV1, IGBP1, USP1, SACM1L, PSMD6, SLF2, USP24, HDAC1, MIEN1, ST6GALNAC4, BMS1, MRPL35, DARS2, PTPRA, CTSB, SERPINE1, CCNL2, TIMELESS, RPA3, AP3D1, ATP5MG, AK8, BCL3, CCN2, MAP1LC3B,
PCNA, FBXO7, ARRDC1, TRIR, BCL10, ZNRF3, RBM3, MKKS, PPM1D, TXNDC12, SRP9, FOSL1, MTHFD1, THAP12, ETV4, CMPK1, COA3, ZSCAN18, SFPQ, TIA1, KIF7, UBR7, MAIP1, RBM39, VAMP2,
GMCL1, MYO19, TM9SF3, COPA, ENO1, C6orf120, VPS25, PCLAF, MAP1B, XRRA1, TXNRD1, CRELD1, TSLIG1, HES6, CCSER2, TPI1, DBI, SLC25A12, HDGFL3, PPIB, SNRPB2, SDHC, COPS6, NUDT11, SPNS1,
GALNT10, CCDC43, EIF3I, CAMTA1, WBP11, LRPAP1, ILKAP, STK16, RUFY1, MMP9, SMYD2, RBM4, UBE2B, RRP12, TAOK1

Gene list: AA-67-TF79_0.1uM
Dose=0.1uM, Warfarin, Vitamin K Epoxide Reductase (VKER, VKOR) Inhibitors targeting VKORC1 (Novartis, 54678486)
Link: https://pubchem.ncbi.nlm.nih.gov/compound/54678486
